Pexidartinib (hydrochloride)_Hs 766T
Homo sapiens, Harmonizome dataset Tahoe Therapeutics Tahoe 100M Perturbation Atlas

Pexidartinib (hydrochloride) perturbation in Hs 766T cell line (Tahoe Therapeutics)

Set type: drug perturbation
Association: gene-drug perturbation associations by differential expression of gene following drug perturbation
Measurement: gene expression by RNA-seq

Increased expression (100):
CD55, IL1RAPL1, TIMP3, DPYD, LMO7, CD44, MACF1, MYOF, MTSS1, RASAL2, ZC3HAV1, RIGI, PDE4D, FLNB, TMSB4X, CAV1, DDX60L, IFIT2, PRELID2, SULF1, PALM2AKAP2, ANXA2, PDLIM5, SAMD9, LDHA,
CDH11, ATP1B1, ENO1, NAMPT, PSD3, ANO1, SLC35F3, GBE1, HMGA2, HIVEP3, GPRC5A, KRT6A, SLCO1B3, ABI3BP, HSP90AB1, PGK1, ARL6IP1, STAT1, RABGAP1L, F3, DST, KCNMA1, ADAMTS6, ANXA1, GNAS,
RIN2, CDK6, ITGA6, DOCK5, TRIO, MEF2A, HSPG2, IGF2, PTK2, IFI44, MXRA5, RAD51B, MBNL2, LAMC2, MECOM, EEF2, OSMR, HERC4, HSPD1, ASPH, EMP1, LOC112694756, HSP90AA1, ASAP1, ABL2,
PARP14, ITGBL1, NFIB, AMOTL1, KLF5, LMNA, AKAP13, ALCAM, BCAR3, SET, FLNA, ACTG1, IMMP2L, PLK2, PRSS23, BRIP1, RAI14, UTRN, IFI16, VCL, MAML2, ADAMTS16, YWHAZ, TPM3, PLS3

Decreased expression (100):
- GAPDH (glyceraldehyde-3-phosphate dehydrogenase)
- TPT1 (tumor protein, translationally-controlled 1)
- RPS13 (ribosomal protein S13)
- CLU (clusterin)
- FTL (ferritin light chain)
- FOXO1 (forkhead box O1)
- RPLP2 (ribosomal protein lateral stalk subunit P2)
- RPS23 (ribosomal protein S23)
- RPS25 (ribosomal protein S25)
- RPS21 (ribosomal protein S21)
- FTH1 (ferritin heavy chain 1)
- RPS29 (ribosomal protein S29)
- MT1E (metallothionein 1E)
- PPDPF (pancreatic progenitor cell differentiation and proliferation factor)
- MDK (midkine)
- PTMA (prothymosin alpha)
- RPS6 (ribosomal protein S6)
- OGA (O-GlcNAcase)
- TRPC4AP (transient receptor potential cation channel subfamily C member 4 associated protein)
- MT2A (metallothionein 2A)
- N4BP2L2 (NEDD4 binding protein 2 like 2)
- HM13 (histocompatibility minor 13)
- RPS11 (ribosomal protein S11)
- RPL31 (ribosomal protein L31)
- S100A10 (S100 calcium binding protein A10)
- ADIRF (adipogenesis regulatory factor)
- RPS8 (ribosomal protein S8)
- HLA-B (major histocompatibility complex, class I, B)
- SQSTM1 (sequestosome 1)
- INTS6 (integrator complex subunit 6)
- SETD5 (SET domain containing 5)
- ASH1L (ASH1 like histone lysine methyltransferase)
- RPL37A (ribosomal protein L37a)
- TINAGL1 (tubulointerstitial nephritis antigen like 1)
- RPL28 (ribosomal protein L28)
- RPS27 (ribosomal protein S27)
- EFHD2 (EF-hand domain family member D2)
- RPLP1 (ribosomal protein lateral stalk subunit P1)
- MAP1LC3B (microtubule associated protein 1 light chain 3 beta)
- RPS15 (ribosomal protein S15)
- RPL19 (ribosomal protein L19)
- SPINK5 (serine peptidase inhibitor Kazal type 5)
- PPIB (peptidylprolyl isomerase B)
- PLIN2 (perilipin 2)
- RHEB (Ras homolog, mTORC1 binding)
- SLCO4A1 (solute carrier organic anion transporter family member 4A1)
- UBE2B (ubiquitin conjugating enzyme E2 B)
- ENO2 (enolase 2)
- RPL38 (ribosomal protein L38)
- SCFD1 (sec1 family domain containing 1)
- IARS1 (isoleucyl-tRNA synthetase 1)
- POLR2A (RNA polymerase II subunit A)
- SH3BGRL3 (SH3 domain binding glutamate rich protein like 3)
- UBC (ubiquitin C)
- RPL11 (ribosomal protein L11)
- TMBIM1 (transmembrane BAX inhibitor motif containing 1)
- CEMIP (cell migration inducing hyaluronidase 1)
- SLC45A4 (solute carrier family 45 member 4)
- RPS24 (ribosomal protein S24)
- RPL23 (ribosomal protein L23)
- HNRNPH1 (heterogeneous nuclear ribonucleoprotein H1)
- GUK1 (guanylate kinase 1)
- PLTP (phospholipid transfer protein)
- UPP1 (uridine phosphorylase 1)
- PIK3C2A (phosphatidylinositol-4-phosphate 3-kinase catalytic subunit type 2 alpha)
- RPL35A (ribosomal protein L35a)
- DENND4C (DENN domain containing 4C)
- EPB41 (erythrocyte membrane protein band 4.1)
- PDXDC1 (pyridoxal dependent decarboxylase domain containing 1)
- RPL21 (ribosomal protein L21)
- RPS14 (ribosomal protein S14)
- NLRP1 (NLR family pyrin domain containing 1)
- PTPN13 (protein tyrosine phosphatase non-receptor type 13)
- PTEN (phosphatase and tensin homolog)
- CNNM2 (cyclin and CBS domain divalent metal cation transport mediator 2)
- ZCCHC7 (zinc finger CCHC-type containing 7)
- CAPRIN2 (caprin family member 2)
- ADRM1 (ADRM1 26S proteasome ubiquitin receptor)
- SH3PXD2A (SH3 and PX domains 2A)
- ATP5MK (ATP synthase membrane subunit k)
- WDFY2 (WD repeat and FYVE domain containing 2)
- RPL9 (ribosomal protein L9)
- UHRF2 (ubiquitin like with PHD and ring finger domains 2)
- UFM1 (ubiquitin fold modifier 1)
- WASF2 (WASP family member 2)
- TTC3 (tetratricopeptide repeat domain 3)
- EPS8 (EGFR pathway substrate 8, signaling adaptor)
- RAB1A (RAB1A, member RAS oncogene family)
- RPL36A (ribosomal protein L36a)
- GLG1 (golgi glycoprotein 1)
- CYB5R3 (cytochrome b5 reductase 3)
- IFITM1 (interferon induced transmembrane protein 1)
- PSMA7 (proteasome 20S subunit alpha 7)
- TOMM7 (translocase of outer mitochondrial membrane 7)
- RPL8 (ribosomal protein L8)
- USP34 (ubiquitin specific peptidase 34)
- MAGT1 (magnesium transporter 1)
- SERPINE2 (serpin family E member 2)
- EIF3E (eukaryotic translation initiation factor 3 subunit E)
- HYCC2 (hyccin PI4KA lipid kinase complex subunit 2)
